Organism: Homo sapiens
Source: Enrichr library L1000 Kinase and GPCR Perturbations
Set type: genes differentially expressed after knockdown, knockout, mutation or overexpression of the named gene
Resource: https://clue.io/

Up-regulated or higher (300):
FAIM CROCCP3 PRDM16 LOC729164 SAMD4B IER3 CCDC40 MTF1 H2BC10 ANKHD1 ALAS1 HTR1A GPR39 RUNX1 AQP8 ZNF33B MELK TRADD PPP2CB TRAPPC11 TDRD1 WASHC4 BMP8A PHGDH MC1R
SLC15A2 MARCO MAST1 ESR2 TNNT2 CYTH2 G3BP1 ADAM10 PDE6D GNAT1 DUSP22 RGSL1 TMEM87A MTM1 ARR3 H2AC13 SPTBN5 LCN1 ZNF428 OSBPL7 SART3 RGR AP4S1 DAXX DYRK3
GRIK5 GNL1 TADA3 GOLGA2 SH3BP5 CD244 LCMT2 NIPA2 TSPAN13 ASPH VPS13D BRD4 DUX4L8 CSNK1G1 TIAM1 DRD4 CYTH4 FBXW11 CHIA GALNS NOVA2 RALGDS TTLL5 LDLRAD4 ARFIP2
MAU2 RNASE3 MAD2L1BP CBARP LOC440792 ACTR2 NXPH4 MTFR1 GABRQ GAGE1 RUBCN ARMH3 KMT2D R3HDM1 DAO SNRPB2 VPS53 EXTL1 BAZ1B CACNA1I RIOK3 FBXL18 KDELR1 VPS35 GRIA1
C5orf15 ZNF355P PTPN3 PNPLA4 IL36A PLEKHA8P1 SLC49A3 ARL14 BTNL2 CTTN ZNF562 BTBD7 TERT ATG2B SIGLEC6 CATR1 UBE2A ZFAND5 HERC2P3 BSDC1 ANKRD53 THRAP3 KANSL3 CYP11A1 ATP1A3
SLC8B1 NFIL3 PRR5 ANGPTL7 CLTB ABCA4 PCDHA5 CADM3 CBLB TMEM143 GALK2 SLC16A8 SIAH1 C22orf31 MAX TNFSF11 ZFYVE21 CXCR5 GUCY2F WDR45B RRAGC RSPH6A LMF2 ARNT LIN7A
ZER1 YTHDC1 CSNK1A1 TRIOBP CCDC82 KLHL24 HRH3 LSS KLF17P1 ITIH2 MAP4K5 HSF2BP TMEM53 ZNF224 RFX1 FRMD1 NEURL1 DHDDS GSPT2 RCC1 GFRA2 PKN2 ST6GALNAC4 ADAM2 HNRNPA3P1
CDK13 DGCR6L H1-1 MAP2K7 NFATC4 DDIT4 AAMP GHRH ZNF335 MTA2 CDH22 TRIM31 MYF6 ZDHHC17 C1RL ACSBG1 GABRD CMAS ELMO3 KCNQ2 HTR1E SLC26A1 NOCT LY6G6E OR2H2
NUMA1 SNTB2 PDE6A ADAM30 LPAR4 SIPA1L1 TNRC6B SAGE1 TOMM70 SOX4 YIPF6 PDGFA BRSK2 MECP2 TDG IMMT CHPF KCTD7 TSSK2 RARA TTF1 LOC57399 DMP1 NGLY1 MEP1B
CCDC87 SPAG8 SNX16 KIF17 NFKB2 SSUH2 SNAI1 PNMA2 KCNMB2 CRYBB1 SNX13 HNRNPUL2 COQ8B NBR2 TBC1D19 RHBDF1 CNOT7 TBX19 YEATS2 RNF25 ZNF839 MYL9 DCAF4 ACAN VWA7
TXN AGPAT2 EPN1 MAMLD1 IL18BP CLEC16A PCDH11Y KRT38 GOLGA8G SRPK1 ENTPD7 SH3PXD2A RGP1 RIPK1 CAPN5 MTMR9 SLC6A9 YIPF1 LRRC37A3 DSTN TIMP2 DCLK2 GRIK2 NPPB SPTBN1
KCNA1 ADRB1 GRM3 BRF1 ARVCF ELOVL5 OR1G1 WWP2 WRNIP1 SPP1 GGCX UNC13A HES1 OSBPL2 KAZN H2BC9 ADAMTS9 MINDY3 COL11A1 SPTLC2 INSIG2 CRYBB2P1 CRB1 ENTPD3 NYX

Down-regulated or lower (300):
AAAS, ACAP2, ACRV1, ADAMTS7, ADARB1, ADGRB3, AHCTF1, AHCYL1, AIRIM, AKIRIN2-AS1, ALG13, ALOX12B, AMPD2, ANKS1B, ANTXR1, APOO, APPBP2, ARMCX2, ASB9, ASF1B, ATF6, ATP5F1D, ATXN7, AUNIP, BACE2,
BAD, BCL7B, BIRC5, BLVRA, BRD3OS, C1orf35, CAMKMT, CARMIL1, CBLC, CCDC33, CCDC85B, CCDC9, CCNB1, CCNB2, CCND1, CD36, CDC25B, CDC6, CDH20, CDK1, CDK10, CDK4, CENPM, CHAF1A, CIRBP,
CKM, CLEC4E, CLPX, COA7, COG4, COX10, COX16, COX8A, CPA2, CRLF3, CRYGA, CRYGB, CSTF1, CTSA, CTSL, CYLC1, CZIB, DCK, DDI2, DDX23, DDX54, DEGS1, DHFR, DHODH, DHX30,
DOK3, DPYSL3, DUT, E2F1, E2F6, EEF1B2, EGFR, EIF4H, ENOPH1, EPN2, ERCC8, EXOG, FAAP100, FAT1, FBXL6, FKBP15, FMNL1, FNTA, FPR2, FRAS1, FSCN3, GCAT, GIGYF2, GINS3, GINS4,
GPATCH1, GPR137, GPR173, GPR27, GSTCD, GTF2F1, GTF3C2, HBBP1, HCN4, HIGD2A, HIPK2, HMGA1, HMGXB4, HOXA2, HPN, HSPBP1, HTR1D, HTR2C, IFNA10, INSL4, IQCE, ITGB5, KAT6A, KCNJ9, KIDINS220,
KIF1A, KIF2C, KLF1, KRT37, LARS2, LBR, LCP2, LDHB, LIG1, LOC284244, LRP8, LRRC14, LSM12, LSM7, LYPLA2P1, MAP2K6, MCM10, MCM9, MECR, METTL18, METTL2B, MGAT4C, MIF, MIOS, MLH3,
MLL4, MRPS16, MRTO4, MSH6, MTERF1, MTOR, MYH2, MYL7, MYO19, MYO3A, MYOZ3, N4BP1, NAA11, NECTIN1, NEIL3, NINJ1, NIPSNAP1, NKAPD1, NOL6, NRTN, NSFL1C, NSMCE4A, NSUN7, NUP85, OGFOD2,
OPA1, P2RX6, PAICS, PAX3, PBRM1, PCCB, PCNA, PCNX4, PDE1C, PF4V1, PGAP6, PGP, PGRMC1, PHC2, PIK3R4, PIP4K2B, PKMYT1, PKP3, PLAGL2, PLD3, PMF1, PODXL2, POLD1, POLR2I, PPIAL4A,
PPM1F, PPP2R5A, PPP2R5E, PRDM5, PRDX3, PRM1, PRPF31, PRRC2A, PSMA3, PSMC1, PSMC2, PSMD3, PTCD1, PTCD3, PTDSS2, PYHIN1, QTRT2, RAD51AP1, RAD51D, RAD54L, RAD54L2, RCC1L, RIOK2, RNF126P1, RPL14,
RPL23, RPS19, RPS6, RRAGB, SCAP, SCLY, SDHB, SERPINB10, SETDB1, SIRPB1, SLC11A2, SLC22A14, SLC28A2, SLC35F6, SLC66A1, SLC8A1, SMAD4, SMARCE1, SMC1A, SMIM8, SNRNP35, SOCS2, SOX13, SPHK2, SPIDR,
SRM, STMN1, SUV39H1, SUZ12, TACO1, TADA2A, TASOR, TCERG1, TCTN1, TEDC2, TEX13A, TFAM, THOP1, TIMELESS, TIMM22, TIMM9, TMEM94, TMPRSS6, TNIP3, TRAF3, TRAP1, TRMT1, TRPV5, TSPAN4, TSR3,
TSSC4, TTC33, TTN, TUBB1, UBR4, UNC93A, USH2A, VPS28, VPS33A, VWA8, WARS2, WDHD1, WDR41, WSCD1, XPO6, YKT6, ZBTB14, ZFP64, ZNF221, ZNF282, ZNF318, ZNF35, ZNF507, ZNF767P, ZWINT

Gene list: FZD8 knockdown 96h PC3
